VRK2 knockdown 96h HA1E
Homo sapiens, Enrichr library L1000 Kinase and GPCR Perturbations

Set type: genes differentially expressed after knockdown, knockout, mutation or overexpression of the named gene
Resource: https://clue.io/

Up-regulated or higher (300):
ABCF2, ACKR5, ADAMTS2, ADAMTS7, ADCY6, ADGRG3, AFF2, AHCTF1, AKAP1, AKIRIN2-AS1, ALX3, ANKS1B, APBA1, APPBP2, ARHGAP26, ARL4D, ARMC7, ARNT, ASCL3, ATF6, ATG4B, ATG9A, ATP4A, ATP4B, BAZ2A,
BTN2A3P, BTRC, C5AR2, CACNA1B, CACNA1G, CACNA2D1, CACNG1, CACNG5, CAMTA1, CAPN6, CC2D1A, CCDC30, CCKAR, CCN2, CDH15, CDX1, CEACAM4, CENPC, CFTR, CHD9, CHRNB4, CLN8, CLOCK, CMKLR2, COLQ,
CPLANE2, CRIP1, CSNK1D, CXXC4, DAGLA, DCLK2, DDX3X, DHX34, DLX6, DNAAF8, DNM2, DOC2B, DOK3, DRD2, DSCAM, EDRF1, EFNA4, ELL, ENTPD7, EXO5, EXOC7, EXTL1, EXTL3, FAM106A, FGF22,
FGF23, FGF7, FICD, FOXO4, FSTL4, FUBP1, FUT9, GAN, GBX1, GEMIN7, GGTLC2, GJC2, GLP1R, GLYR1, GNAT3, GNPTAB, GOSR2, GPATCH4, GPR27, GPR31, GPR35, GREM2, GTF3C5, HCN4, HEATR6,
HERC2P3, HIC1, HMGN5, HOXB1, HOXC11, HSD11B2, HYAL4, IFNA21, IFNA6, IL17A, IL18RAP, IL22, IL3, IL3RA, IRGQ, ISG20L2, IST1, JRK, KANSL3, KCNE2, KCNG1, KCNH4, KCTD2, KCTD20, KEAP1,
KIF25, KIZ, KLK14, KRT19P2, KTN1, LAMA1, LCMT2, LINC01565, LMAN2, LOC100130741, LOC100131510, LOC284244, LPCAT3, LRRC37BP1, LTB4R2, MAFK, MAGI1, MAL, MAPK4, MAST2, MAU2, MCF2, MCFD2, MCM3AP, MED13,
MEPE, MFAP3, MGAT5, MGC2752, MLXIP, MMP1, MMP16, MOGS, MON1B, MON2, MTMR8, MTNAP1, MTNR1B, MUC6, MYL6, NAA60, NASP, NCR1, NEU2, NEUROD4, NEUROG3, NFRKB, NIPBL, NKIRAS2, NKX3-2,
NPPA, NRF1, NRG2, NSD3, OPA1, OR52A1, OR5I1, OR7C1, OSBPL7, OTUB1, P4HB, PAK5, PAPOLG, PCDHGA1, PDCL, PDE1C, PDE6A, PDE6H, PDZD7, PGF, PGS1, PHLDB1, PHLPP2, PIKFYVE, PLAGL2,
PLEKHA8P1, PLEKHH3, POP1, POU6F1, PPARG, PPM1D, PRAMEF12, PRCC, PRP4K, PRPF31, PRR15L, PRRX2, PRUNE1, PRX, PSG4, PSG6, PSG7, PSG9, PSKH1, PTAFR, PTPN21, QPCTL, QSER1, RAB35, RAB40C,
RAX, RHD, RHO, RNASEL, RNF40, RPGRIP1, RPL10, RPL7, RPS28, RRN3P1, RUFY3, S1PR2, SAMD14, SCMH1, SEC31B, SELL, SEMA7A, SERPINA3, SH3PXD2A, SIGLEC7, SIX5, SLC10A3, SLC12A4, SLC26A1, SLC27A2,
SLC35F5, SMAD5-AS1, SNTB2, SOCS3, SPATA2, SPATA6L, SPCS3, SRSF11, SS18, SSX5, STK38, TACR2, TBC1D13, TBC1D29P, TEDAR, TEX261, THAP4, THRA, TIMM50, TMEM120B, TNFRSF10D, TNPO2, TP53BP1, TRIM10, TTC38,
TUT4, TWSG1, UBE4B, UBOX5, UGGT2, UNKL, USP5, USP7, VPS26C, WAC, WDTC1, YWHAH-AS1, ZFC3H1, ZFTRAF1, ZNF222, ZNF227, ZNF235, ZNF324, ZNF324B, ZNF41, ZNF45, ZNF576, ZNF613, ZNF668, ZNF711

Down-regulated or lower (300):
RPL9, RFTN1, TACO1, LARS2, FAABTP, PTCH2, CCNB1, STX8, NPHP4, SCCPDH, TAP2, TRIM62, UBE2D2, CHRNA10, UCP3, ZNF446, GRK3, CEP164, CPS1-IT1, BAP1, TAFAZZIN, TTLL5, SH3BP2, RMDN1, EML3,
CCDC28B, ZSWIM8, SPATA1, PKD2L2, SERGEF, RXFP3, H4C5, NENF, BMP10, RPAIN, MRPS18C, SENP3, RECQL4, RPS7, TRIP4, PIAS2, LRRFIP2, JPH3, NUBP2, SURF2, MBD2, PSMC3IP, FH, CNBP, H2AC4,
SLC5A4, PHF2, PSMB10, ANGEL2, AVP, CCT8, FLJ21369, ZBTB25, CPLX2, MTERF3, AKAP13, TUSC2, PCYT1B, QRICH1, COQ6, MYBBP1A, IDI2-AS1, CCN1, TXNDC9, MMP17, ANP32CP, LOC100129250, DOP1A, ASIC2, NPAS2,
WNT7A, ENOPH1, RMND5B, ORC5, APOC4, LZTR1, INVS, CIZ1, ACADS, SIRT5, APTX, AMH, DUS4L, RTCB, DPH5, DDX51, COL19A1, MAPK11, POLB, NCKIPSD, HABP4, RHBDD3, VPS13D, HADHB, ICA1,
WDR91, PARP3, CABIN1, BRD1, TNFRSF21, IL12RB1, TAB1, CCDC57, PIK3CB, CORT, NDUFA9, TIMM10B, PPIL6, TRIM14, KREMEN2, KDM8, CARS1, SRPK2, LMF2, DNM1, MAP2K5, ZNF37BP, H4C13, MRPS11, TNRC6B,
ALK, FBXO41, BICDL1, AVPR2, TPSD1, IFRD1, PATZ1, IGHG1, MRPS18A, RNF185, PMS2P2, RNASEH2B, AGFG1, SSTR5, RPA4, TBL1Y, SYT5, H4C2, PCMT1, FGF21, RANBP1, ILKAP, ARSD, GTF2E2, CFAP70,
KCNIP2, DHRS12, DHFR, LIPE, ZBP1, HIRIP3, ST20, ZNF688, GFER, ITPK1, ZNF639, SLC45A2, XYLB, PLK4, NF2, ASIC3, CLDN9, USP39, NT5M, GLE1, NUDT7, H4C1, PTTG3P, DALRD3, TOLLIP,
CBY1, TPT1, WASHC3, CAMSAP1, HJURP, SLC6A5, RTL10, PRKN, IFT27, ZNF277, TSG101, TXNRD2, LSM5, CZIB, TAGLN, FAM174C, RAB7A, LY6G6E, POLR2L, MOGAT2, IBTK, APBB1, MTIF2, SCN5A, SETD2,
ABCC8, CDK13, PKLR, SCLY, MRPL41, UCN, RCAN3, CHRNA6, KLK15, TOP3A, OR7A17, ABCB11, NUP37, PHAF1, EEF1E1, PRY, CCDC134, NOP14-AS1, CENPO, FANCG, MYEF2, MED27, KLHL22, FBXO24, CYP2C9,
TTPA, STOML1, GUCA1B, MKRN3, RAB11FIP3, NDUFAF5, OR1F2P, TTC9, EXOG, LARGE1, MRPL46, HTR1D, GPHN, THOC5, TBC1D8, ONECUT2, RPS3A, ANAPC1, VCX2, PYGL, MYO7A, ASIC4, SYT13, C13ORF41, TPRKB,
NFU1, TMEM151B, AIRE, PAOX, KLF12, PCBP3, DNPEP, ALLC, GRM1, NLRP1, C1orf159, POLR3G, DMC1, TONSL, MLH1, CYP2A7P1, ING2, SLC24A1, TTLL12, LRFN3, NACA2, NIN, ZCWPW1, SOX1, LOC100507619,
ART1, DDI2, IGSF9B, PRIM1, NCAPH2, ANKMY1, MRPL22, CCNK, BUB1, OARD1, TAAR5, FOXN2, MPPE1, NUP88, SPEF1, KCNQ3, H4C4, CFAP410, CAMK4, SMYD5, BTBD7, DRG1, CCDC85B, CACNA1E, APOL2
